Organism: Homo sapiens
Source: Enrichr library RNAseq Automatic GEO Signatures Human
Set type: genes differentially expressed between conditions of a GEO RNA-seq study

Up-regulated or higher (250):
SNRPN, ITM2C, ASIC1, ING4, ZNF426, SESN3, NOL4L, ARRDC3, CXCR3, ZNF671, TMEM192, NSUN5P1, PDCD4, PRKAR1B, ZNF791, ZNF816, VILL, ADHFE1, SMPD3, ACSS1, ARID5B, KLRK1, DRC9, RPS27, CTB-133G6.1,
SHE, COG8, KLF7, TMEM42, PCED1B, STN1, ZNF33B, CACNA1C, C3AR1, TMEM80, SUCLG2, ZBTB16, NUDT7, STMN3, FGD3, HVCN1, CCL5, C11orf21, SLAMF8, C3orf18, GNPDA1, DENND2D, TRDV1, KLRG1, LDLRAP1,
SH3BGRL, JMJD7-PLA2G4B, ZNF528, ZNF429, ZNF493, C2CD2, GCHFR, FLOT2, TRBV19, C10orf143, FAM117B, CD101, TXK, AGBL2, IL11RA, FXYD5, TBCD, TCTA, MAP2K6, TSC22D3, ZNF773, ZNF302, C1orf162, ADA2, ZNF101,
TSPAN32, LAX1, C10orf95, TMT1A, C2orf68, ZNF284, ZNF823, SIGIRR, ADORA2A, ITPKB, TET1, ZFP36L2, VNN2, ZNF677, HLA-E, DGKD, SCML4, RASA4, IL10RA, RP11-23J18.1, PCMTD2, PDE6G, SGSM2, FAM156A, CD8B,
PLXNA4, LDLRAD4, SUMF2, APBA2, ZNF875, CD248, USHBP1, SMIM19, CRIP1, TBC1D4, NUDT3, TCEA3, CNPY3, GAL3ST4, PRMT2, PYROXD2, ATXN7L3B, MACROH2A2, LYPD3, CCDC69, STAG3L3, ABRAXAS1, PECAM1, ZNF814, TKTL1,
ZNF880, SPON2, CTD-2207O23.3, METTL23, PTAR1, ZBTB25, RCAN3, TMEM63A, SERINC5, LEPROTL1, ZNF815P, SVIL2P, ZNF790, PKIG, PLCD1, RP11-705C15.2, ABHD14B, ZCCHC18, ZNF276, JMJD7, ID3, CAMK2G, ACTN1, ZNF160, PLEKHA1,
SLC18B1, ATG9B, TIGD6, FAM171A1, CCR7, TTC14, SULT1A1, SDR39U1, TRIB2, LRRN3, GRK6, TMEM123, AMIGO2, KLHL3, ZNF559, APBB1, LY9, HLA-DMB, NDRG2, PTP4A3, ANAPC13, TMEM35B, AKAP7, PIK3IP1, CD5,
BEX2, RHOF, NELL2, ANO9, SEMA4C, ARHGEF4, ARHGAP12, FYN, RTKN2, NAAA, LSP1, CD27, ANXA2R, PDLIM2, ARSK, BEX3, MLC1, ZNF548, LMF1, ABHD14A, SELENOW, DCBLD1, ACYP2, LYRM9, TRDC,
FANCF, TTLL1, ACTMAP, EEIG1, GCNT4, SLC27A1, FOXP1, ANTXRLP1, CDKN2C, CCT6A3P, HPCAL1, SPINK2, ERP27, LBH, SOAT2, SNHG32, ATM, CHI3L2, ZNF226, EPHA1, ZMYND10, TRGV2, ICAM2, MROH8, ZNF134,
RNF125, ZNF550, FCMR, SARAF, DHRS12, CEACAM21, GRAP, NMT2, PLD3, MYO15B, TMEM219, TMEM71, SORL1, JAML, SVOPL, ZNF256, IRAG2, CASS4, P2RX4, TYSND1, KLRC4-KLRK1, DNAJB1, LIMS2, TRAPPC6A, ZFP36L1

Down-regulated or lower (250):
NUP153, P2RY14, TXN, GLRX, ITGAE, CCND2, PDGFRB, CD200, RGL1, GGT1, UBE2Z, TNIP2, SEC61A2, NUF2, CFLAR, CKS2, ZBED2, TIMD4, UBE2L3, RNF213, ZBTB32, HBEGF, CSTF2, ADAM19, CRISPLD1,
MICAL2, SPTY2D1, DLGAP4, BLZF1, CCL22, BATF, SLC1A5, SLC25A44, PRDX1, HSH2D, ATP8B4, ELOC, LTA, KLRC1, STAG3, EML4, PMVK, STYK1, PLAUR, AFG2A, TRIP10, SLAMF7, PFDN2, MCTP2, ITGA6,
CYTIP, ZNRF1, G0S2, IL2RA, PIR, FABP5, STEAP1, UBE2C, IL18R1, SLF1, PPFIBP1, IFI35, NDFIP2, FES, BHLHE40, S100A9, SOCS3, FUT8, OSM, VDR, RP11-382A20.3, CLU, GK, SDC4, APBB2,
FURIN, P2RX5, RFC1, KCTD9, IFI44, BOLA2, POLR3G, ITPRIPL1, CHAC1, SEMA4A, PTTG1, CSF2, JAKMIP1, IRAK2, ARID3B, ABCF1, SLC41A2, AURKA, ZDHHC18, ABHD2, TRIB1, PCYT1A, NAGK, CIP2A, IFI44L,
MAGOHB, PTMS, IFITM3, FAM234B, TIPRL, SHISA2, SAR1B, GZMK, TNFSF10, EXOSC9, RNF19B, CCR1, POP1, MAP3K8, FN1, RBPJ, PGS1, TUBB6, CD40LG, MASTL, RBMS3, XAF1, EBI3, MAN2A2, DOCK5,
TFRC, IFI30, CSF1, NOTCH2, NARF, SNRPB2, TAX1BP3, RAB13, TSPAN5, SLAMF1, TIFA, TASL, GZMB, DENND3, GAB3, SLC35D1, TDG, EIF2S2, TMEM217, PSMA6, AIM2, IRF2BP2, LMAN1, TDRKH, HSD11B1,
PIM1, DNAJA1, PGD, HSPA1A, ANTXR2, FKBP4, CMSS1, C4BPB, RAB27A, PYCR1, CMC2, ZDHHC21, CTC-487M23.8, ABCA1, PPCDC, GNB4, TNFRSF9, DDX21, MSRB1, PIK3AP1, IL18RAP, RRM2, TRERF1, CD2, CXCL10,
PSMB5, WARS1, TIPIN, RANGAP1, CDO1, CD86, CHMP5, PXK, IFNG, IL12RB2, MYB, MTHFD2, CD274, BATF3, CD38, ENTPD1, HSP90AA1, PTGER3, FASLG, RHEBL1, PRDM1, GALM, SGK1, SAMD10, KSR1,
IMPA1, PSMA3, ACSL1, MINDY1, CD48, GNA15, FRMD4B, EAF2, RAB11A, CCNA1, TRAF3, ANXA3, ATP2B4, ANP32A, NUP62, ZNRD2, SLC27A2, LIF, IGF2R, ANKRD28, NFKBIE, HK2, NBEAL2, DUSP5, SLC7A11,
TANK, AGK, CDKN1A, PSMA2, HSPD1, NFKBIA, SUPT4H1, SLC7A5, SYNCRIP, TXNDC17, EDF1, DCUN1D3, FGD2, LAG3, BAK1, BLM, GPR84, IL23R, ASPHD2, RPF2, SGCB, C1orf52, KNSTRN, SPATS2L, SNCA

Set: Antioxidant Stem-Like Anti-Tumor Immunity GSE114765 1
Study: GSE114765
